# BRD-K03063480_PF-477736_MCF7_3_h_1.11_um

Organism: Homo sapiens
Source: Harmonizome dataset LINCS L1000 CMAP Signatures of Differentially Expressed Genes for Small Molecules
Set type: small molecule perturbation
Association: gene-small molecule associations by differential expression of gene following small molecule perturbation
Measurement: gene expression by L1000 assay

Increased expression (65):
C3, CORO1A, FXYD5, ARHGAP29, TARBP1, RAMP1, LAMP5, TOP2A, APOD, H2BC8, NEB, TBC1D9, EFNB2, CST1, 1060P11.3, CX3CR1, MYBPC1, WWTR1, KIF20A, MAP4K4, MEF2C, PPP1R14B, CD44, PLK1, NETO2,
PEG10, XIST, FLRT3, MGP, HMGA2, LAMA3, CXCR4, KRT7, NFIB, TFPI2, POLG2, TUBB6, KIF14, ITGA3, VIM, SPP1, PAN2, TIMP1, TCIM, AURKA, MMP1, CD14, CENPE, NCAM1, SYT1,
SERPINA3, ANKRD10, LMO3, BAD, ABL1, SULF1, ARHGDIB, COTL1, LGALS1, DCLK1, LAPTM5, PNMA2, FN1, IGFBP7, LUC7L3

Decreased expression (65):
ADAMTS5 ADGRG2 ADIRF AKR1B10 AKR1C2 AKR1C3 ANKRD28 APOBEC3A BEX3 CADM1 CCN5 CCNE2 CHN1 COMP CST7 DDX17 DEFB1 DHRS2 EPHX1 GCA GNPDA1 GTPBP8 HSPA1A ID4 IGL
IL1R2 IL6 KRT13 KRT5 LAPTM4B LGALS3BP LTBP1 MAF MAN1A1 MME MPO MYLK PDGFRA PHACTR2 PPIF PTN RASGRP1 RPA3 RPS4Y1 RRAGD S100A2 S100A7 S100A9 SEC22B SELENOP
SEMA3C SERPINA1 SERPINB3 SFN SLC27A2 SPRR1A SPRR1B SPRR3 STAT3 TCEAL9 TFRC TNPO1 UFM1 UGDH WFDC1
